Gene list: Lead (II) Acetate-200 mg/kg in Saline-Rat-Spleen-3d
Species: Rattus norvegicus
Database: Enrichr library DrugMatrix
Set type: genes differentially expressed in rat or human cells and tissues after a compound
Resource: https://ntp.niehs.nih.gov/drugmatrix/

Up-regulated or higher (300):
Pik3cd, Cpeb4, Trir, Serping1, F5, Shisa5, Cxcl10, Bri3, Rasa3, Slpi, Cmtm7, Brd4, Nlgn2, Rpl6, Nudt21, Ncln, Gypc, Prg2, Impact, Tp53, Pgghg, Mob1a, Zmynd8, C17h6orf62-ps1, Creg1,
Cox5a, Hmox1, Zcchc7, Mpc1, Fcgr3a, Atp5f1d, Trak2, Clec4a3, Mutyh, Lck, Myo1g, Clic5, Rps20, Ucp2, Mxd4, Ttyh3, Wbp2, Srsf5, Ltbp4, Fth1, Rarres2, Hipk1, Tmem14c, Zfp36, Fam111a,
Prr14l, Cstb, Psma6, Fgl2, Itgb2, Ciao2a, Mrpl32, Il2rg, Ca2, Sash3, Hipk2, Npm1, Sltm, Fcf1, Rnf5, Rpl10a, Hcfc1r1, Strn4, Mau2, Ctla2a, Rpl29, Emc3, Ctss, Tpm4, Slc48a1,
Oxa1l, Plac8, Ptprc, Acta2, Arap1, Slc40a1, Sdcbp, Stmp1, Arhgap27, Psmb9, Lyar, Rab5if, Tuba1b, Dennd5a, Rpl10, Ccl6, Arhgdib, Cavin1, Bsg, Hand1, Inpp5b, Apoe, Vcam1, Cycs, Tns1,
Cd63, Clic2, Pilrb2l2, Rps11, Ptcd3, Ctsc, Psma2, LOC366772, Pold4, Cert1, Snrpb, Cxxc5, Npy, Hmgb2, Srp72, Slc9a1, Copa, Nedd4, Hspa8, Dazap1, Lrba, Hprt1, Lyz2, Tnfsf12, Prdx2,
LOC641523, Marcksl1, Zfp384, Kmt2e, LOC685548, Il2rb, Prex1, Gstt3, Idh3g, Src, Ezh1, Slu7, Snrpel1, Psma4, Atp5pb, Rpl12, Tyrobp, Khk, Psmb10, Cdc42, Gsta2, Akr1b1, Tarbp2, Fmnl1, Srsf3,
Hnrnpa1, Map2k5, Eif4e2, Vps29, Apoa1, Pnpla2, Pip5k1c, C1qb, Copb2, Cyb5a, Mki67, Prdx1, Fcna, Nfyc, Acp5, Ccni, Gda, Mbd3, Ndufb10, Pnrc2, Akt2, Rai14, Dock8, Fermt3, Ppp1ca,
Ctdsp1, Zfp36l2, Dusp7, Med23, Pitpnm1, LOC498277, Irf1, Hfe, Anxa1, Cndp1, Desi2, Serpinb9, Brd2, Xdh, Spic, Mbtps1, Ubr4, Aldh3a2, Mast3, Selenop, Marchf6, Smad5, Tagln, Psmb7, Scoc,
Atp1b3, Iah1, Gadd45a, Prph, Crtc2, Chd3, Eif4a1, Gar1, Helz2, Plekha1, Dynll1, Id3, Pfdn5, Cd53, S100a9, Hsbp1, Ddx27, Lsp1, Srsf11, Baz1b, Rab11b, LOC120101643, Dstn, Rapsn, Rsad2,
Cops4, Chd4, Cd74, Rnf10, Myh9, Apobec1, Pias1, Ncoa1, Srd5a3, Med15, Cd48, Cd8a, Ptpn7, Psma1, Pycard, Tubb4b, Farsb, Bcap31, Trrap, Irf5, Slc45a3, Snx2, Pcna, Hemgn, Emb,
Irf7, Arhgef7, Hnrnpf, Arfgef1, Glmp, Sft2d1, Ccdc47, Lrp1, Septin1, Ipo7, Niban2, Tmem176a, Fbxw11, RGD1561181, Map3k12, C1qc, Tbca, Taldo1, Nherf1, Ccl5, Dek, Entrep3, Ptpn11, Smco4, Mag,
Ube2b, Trim28, LOC100910973, Snx3, Degs1, Smim14, C1h11orf98, Tram1, Aif1, Ptpn18, Tln1, Rps19, Adgre5, Pnp, Rps7-ps20, Arid1a, Rab3ip, Lgals3bp, Cops9, Srm, Myo9b, Cd36, Herpud1, RT1-Da, LOC685020

Down-regulated or lower (300):
Abi3bp, Acadl, Actl6a, Add3, Adora3, Adsl, Adss2, Akap17a, Alad, Alas2, Amfr, Anapc5, Ankmy2, Ankrd10, Ankrd13c, Anp32e, Ap1s2, Ap2m1, Arl2bp, Arl5c, Arl6ip5, Armc8, Arrb2, Asic3, Atg12,
Atp5f1a, Atp5f1c, Atp6ap2, Atp6v1a, B3GNT1, Baat, Bckdhb, Bnip2, Bnip3l, Bpgm, Brk1, Bzw2, C1h9orf40, C1qa, C1qbp, Calm2, Calm3, Carhsp1, Casp2, Ccz1, Cd37, Cd3d, Cdc50a, Cdh1, Cdipt,
Cdkn2c, Cdr2, Cdv3l1, Cenpt, Cep120, Cfl1, Cggbp1, Chmp5, Cib1, Cisd1, Clns1a, Clps, Clta, Cnot10, Copz1, Cotl1, Cr1l, Csde1, Csrp1, Ctsf, Cul3, Cxcl12, Ddx24, Ddx6, Derl1,
Diaph1, Dnmt1, Dnpep, Dync1i2, Dync1li2, Eef1b2, Eef2, Eif3g, Eif5, Emc10, Etf1, Faap24, Fbxo7, Fbxw5, Fcgrt, Fcmr, Fen1, Fundc1, Fyttd1, Galnt2, Gapvd1, Gars1, Gbe1, Gle1, Gmfg,
Gpcpd1, Gpnmb, Gstp1, Guk1, H1f0, Haus4, Hbs1l, HIAT1, Hmbs, Hmga2, Hnrnpk, Hnrnpm, Hrg, Hspa5, Hspe1, Ifngr1, Ikzf5, Il16, Inhbe, Ip6k1, Isca1, Itm2c, Itpa, Jmjd1c, Jtb,
Kcna2, Kel, Klc1, Klf6, Kmt5a, Laptm5, Lcp1, Lig4, Lmbrd1, LOC100912041, Lrp6, Lsm5, Ltap1, Luc7l2, Lypla2, Macroh2a1, Marcks, Marf1, Med1, Memo1, Mfn2, Mgat3, Mgp, Mier1, Mmp14,
Mmp2, Mpp1, Mrpl28, Mrps35, Mta2, Mtarc2, Mthfd2, Nap1l4, Ndufa3, Ndufb7, Ndufv2, Nedd8, Nek7, Nfe2, Nifk, Nme2, Nop53, Nr1h2, Nsun2, Osbpl9, Otud4, Pabir1, Pacc1, Papola, Pcolce,
Pecr, Pgam1, Pgap6, Phb2, Pitpnb, Pklr, Plcg1, Pmpca, Popdc2, Ppie, Ppp1r18, Ppp2cb, Ppp3ca, Prr13, Psma5, Psmb3, Psmb4, Psmc1, Psmc2, Psmd2, Psme4, Ptpn6, Pts, Pum3, Qki,
Racgap1, Rack1, Rbm10, Rbm39, Rbm8a, Rbp1, Rcor1, Rfc1, RGD1565157, Rmi1, Rnase4, Rnaset2, Rnpep, Rpia, Rpl35a, Rpl39, Rpp14, Rps10, Rps15, Rps17, Rps3a, Rps6, Rps8, Rrm1, Rsl1d1,
Rsrc2, RT1-DMb, S100a16, Scn4a, Secisbp2l, Selenof, Selenoh, Selenow, Serbp1, Sf3b2, Sike1, Slc30a9, Smap2, Snrnp27, Snx5, Sod1, Son, Sparc, Spon2, Spop, Sptbn1, Sptlc1, Stk10, Stk38, Stmn1,
Stt3b, Sub1, Sumo3, Supt16h, Sypl1, Tacr1, Tagln2, Tcp1, Tcp11l2, Tm9sf1, Tmcc2, Tmed7, Tmed9, Tmem256, Tmem263, Tmem50a, Tmod1, Tmpo, Tnpo3, Tor1b, Tpt1, Trim27, Tspan3, Tubb5, Uba2,
Ube2j2, Ubl3, Uqcrh, Urod, Use1, Usp7, Utp3, Vamp5, Vdac2, Vim, Vsir, Wdr1, Wdr13, Wdr83os, Wipf1, Xpo7, Ybx1, Ybx3, Zc3h15-ps3, Zc3h7a, Zdhhc16, Zfand6, Zfp260, Zfp36l1, Zfx
